Gene set: Treat Gi Gvhd Enhanced GSE95811 1
Species: Mus musculus
Database: Enrichr library RNAseq Automatic GEO Signatures Mouse
Study: GSE95811
Set type: genes differentially expressed between conditions of a GEO RNA-seq study

Up-regulated or higher (250):
Kcnj10, Larp1b, Gm4654, Gm5270, Pfkfb1, Dnaaf2, Exog, Stc2, H3c13, Nit2, Gstm7, Tsr2, Gm29808, Gm9083, Ppp1r2, Dnal4, Dynlt1a, Syngr1, Ndrg2, Nipal4, Gm14411, Ift70a1, Gm12696, Gm8113, Runx1t1,
Neurl1a, Rbpj-ps3, Gm12715, Gm15801, Rac3, Gm17084, Cfap144, Dnajc27, Tnnt1, Reep6, Gm13597, Cdr2, Nr4a1, Zfp296, Gm10182, Mgst3, Spata24, Gm10240, Map9, Frat1, Fmn1, Tiam2, Ccdc184, Gm7418, Pgap2,
H2-T5, Kremen2, Pacsin1, GM20499, Fbl-ps2, Ufsp1, Tpm2, Ccnd1, Gm12286, Gm6043, Gm5851, Vmac, Maff, Fancf, Gm26566, Nuak2, Zfp1003, Zfp593os, Fignl2, Tns1, BC002163, Angptl6, Vav3, Mospd1, Neil2,
Mical3, Nab2, Zfp74, Rpl31-ps16, Bcl2a1d, P2rx1, Syt5, Ppp1r1b, Rpp38, Mapk11, Gm5805, Laptm4b, Gm21451, Mesd, Nsg1, Vdr, Pdcd5-ps, Pakap, Dach2, Slc5a6, Capn10, Gm19680, RP23-218K15.5, H2bc12, Zfp941,
Tnni3, Abhd6, Cstpp1, Gm13370, Gm11953, Rpl19-ps12, Ahcyl2, Pknox1, Josd1-ps, Nrtn, Gm6741, Fkrp, Gm5786, Bcl9l, Rbm15b, Procr, Trim16, Gm5879, Gm12922, Gm5829, Gm6136, Gm12751, Tnfrsf22, Wtip, Cep104,
Rgl1, Cpe, Gm3534, Ptrhd1, Gstk1, Itpripl1, Nup35, Gm12918, Gm14308, AB124611, Taf9, Coq3, Acnat1, Kank2, Zfp982, Pars2, Gm5620, Rragd, Cdk5rap1, Havcr2, Gm10356, Rps13-ps4, Gnb5, Tgfb3, Gm11989,
Cdca7l, Tpmt, Intu, Gm1866, Zfp282, HIST1H2AP, Gm5819, Vash1, Gm5335, Mplkipl1, Rpl18-ps2, H2ac6, Trim7, Ptger2, Ccdc136, Gnai1, Nacc2, Tmem65, Slc15a1, AA414768, Gm10335, Lmbr1, Lrrc20, RP23-413O13.1, Xxylt1,
Gm9134, Kcnq4, Ldha-ps2, Rhebl1, Iba57, H3c8, Tarm1, Tdp1, Fbxl16, Pde4c, Hbegf, Ptgfrn, Piwil2, Gm18180, Gm28539, Gm8172, Cmtm6, Ltbr, Pus1, Gm17383, Gm11263, Gm5944, Ndufa11b, Igflr1, Gm12537,
Csnk2a1-ps3, Gm5559, Lgals7, Slc13a5, Tceal8, AW011738, Gm16199, Tamm41, Cend1, Gm9719, Gm9385, Cln8, Depdc1b, Pkp4, Agk, Gm10642, Pcdhga4, Rasal2, 2810047C21Rik1, Tmem132a, Gm14421, H2bc15, Mrm2, Serpina3f, Sntb1,
Gm5305, Map7, GM29236, Tspan2, Inka1, Napepld, Gm12017, Rps18-ps6, Gm12091, Pnp2, Gm8783, Itsn1, Gm12366, Zfp553, Ptpdc1, 1700018M17Rik, Gm20431, Vcp-rs, Pcna-ps2, Tagap, Gm28042, Clec11a, AI854703, Rnf144a, Fahd2a

Down-regulated or lower (250):
Cd27, Arhgef18, Rpl31-ps17, H4c16, Zbed6, Gga3, Zbtb49, Gm6063, Gm20605, Rps6kl1, Pde6g, Gm28043, Gm13809, Gm13436, Hhat, Smarca5-ps, Cerkl, Rps12-ps9, Gm5513, Ms4a4b, GM20390, Elmod2, Adrm1b, Tbc1d25, Glrp1,
Megf11, Mbd6, Mid1, Ube2d1, Mcmdc2, Gm9776, Gm20517, Lrrk1, Ankrd16, Gm12178, Erfe, Ermard, Vsig10l, Leng8, Gm7367, Arhgap33, 1700037C18Rik, Zfp692, Bcl6, Cfp, Gm20683, Gm15531, Gm5586, Spag1, Akap7,
Igf2bp2, Gm10076, Cpt1b, Ankrd23, D630044L22Rik, Rps10-ps2, Gm10709, Gabbr1, Magohb, Fas, Rnf207, Tmem107, Tspan33, Zfp827, Ppp4r1l-ps, Gm21983, Gm6542, Pla2g6, Tagap1, Cyp2r1, Gjc3, Lgals4, Pla2g4b, Hdc, Esx1,
AW554918, Gm9821, Ankzf1, Cpsf7, H2bc22, Sco2, Stag3, Slc9a5, Psg23, Gm13623, Cdk15, Oas1b, Baiap3, Ptpn23, Arhgef40, Tor1b, Gm6863, Tmem170, Ttll3, Paox, Gm13340, Gm4724, Atat1, Uba52rt, Gpi-ps,
Col11a2, Pbx4, Arhgef4, Safb2, Lmntd2, Epha5, Pgk1-rs7, Ube2l6, Vstm5, Gm10268, Letmd1, Skint8, Erdr1x, Gm5987, H3c10, Scrt1, Arhgef15, Abcc8, Gm10163, Gm6139, Tmem181a, Gm16288, Prkab2, Per3, Gm15710,
Ppp1r2-ps4, Rps12-ps4, Xlr, Rapgef5, Rell2, Gdpd3, Tpcn2, Zfp442, Cpeb1, Gm11407, Col6a2, Ak6, Gm7722, Gm21811, Gm20656, Eaf2, Gm15429, 9130008F23Rik, Cenatac, GM21897, Tatdn1, Lrrc71, Gm13315, Npr2, Rps8-ps4,
Nr6a1, Trio, Rpl17-ps1, Capn5, Pdlim5, Gm15452, Odad4, H3f5, Camkmt, Kif5a, Prph, Pde1b, Spaar, Slc25a47, 2310061I04Rik, Art4, Vmn1r-ps128, Speg, Atxn7l2, Mmaa, Slc2a4rg-ps, Rpl12-ps1, Asb17, Lpar2, Osmr,
Mrgprc2-ps, Gnaz, Zfp512, Gm6483, Iqsec2, Pik3c2b, Slc22a23, Rbak, Gpr137b, Col7a1, Gm15459, Pld2, Chrnb1, N4bp2l1, Cacnb4, Ovgp1, Fbxl22, Aktip, Acrbp, Gm2026, Crybg2, Mnmip1, Gm12481, Gm10382, Eno1b,
Kiss1r, Lgals8, Gm14686, Ap5z1, Tead2, Gata3os, Khdrbs2, Gm5898, Gm13935, Gm4332, Cox6c2, Msantd2, Rps15a-ps7, Abat, Itga2b, Ndst3, Ldhd, GM17555, Gm16042, Serpine1, Ubb-ps, Col9a3, Mapkbp1, Arhgef25, Hmgn2-ps,
Prune2, Gm7964, Adamtsl4, Smug1, H2ac5-ps, Itgae, Hinfp, Egr2, Gm10247, Ankrd13b, Armc3, Rps18-ps3, Itga10, Per2, Fhip2a, Gm14398, Gm13123, Fam193b, Fam149b, Xntrpc, Mdga2, Slc26a11, Gm13736, Snhg11, Clmb
